AB-80-CK34_0.01uM
Homo sapiens, Harmonizome dataset NIBR DRUG-seq U2OS MoA Box Gene Expression Profiles

Dose=0.01uM, 1H-Pyrrole-2,5-dione, 3,4-bis(1-methyl-1H-indol-3-yl)-, Protein Kinase C (PKC) Inhibitors;CDK2/Cyclin E Inhibitors;CDK4/Cyclin D1 Inhibitors targeting CCND1, CCNE1, CDK2, CDK4 (Novartis, 5327655)

Link: https://pubchem.ncbi.nlm.nih.gov/compound/5327655
Set type: drug perturbation
Association: gene-drug perturbation associations by differential expression of gene following drug perturbation
Measurement: gene expression by RNA-seq

Increased expression (19):
TGFB1I1, RPS16, PPDPF, CST3, ZNF90, CDC20, TNNT1, RPP21, RPL27A, ALLC, POLR2L, UBC, PPWD1, TIMM8B, RPS18, CD59, PRRX2, MYL2, TPM2

Decreased expression (9):
JPT1 RANBP9 HNRNPDL ANAPC11 GABARAP KLF6 RPSA SH3RF2 ARF6
